Organism: Homo sapiens
Source: Harmonizome dataset Tahoe Therapeutics Tahoe 100M Perturbation Atlas
Set type: drug perturbation
Association: gene-drug perturbation associations by differential expression of gene following drug perturbation
Measurement: gene expression by RNA-seq

Increased expression (100):
AKAP12, HSP90AB1, ERRFI1, KDM2A, OGA, BNIP3L, SLC2A3, YWHAE, PDE4D, COPA, ERC1, GOLGA4, TXNRD1, ZCCHC7, SNRNP200, EIF4B, ANKRD36, HSP90B1, TAF1, MACF1, HNRNPA1, GNAI3, WNK1, TPM3, KLF7,
HNRNPA2B1, KMT2E, TM4SF1, ZFC3H1, SAMD4A, MYH9, CAMTA1, TMEM165, CTTNBP2NL, USP34, RERE, USP9X, ADAM17, R3HDM2, SEC31A, DYNC1H1, YBX3, VPS13A, EIF3A, GOLGB1, CDK19, MAPK8, XPO1, UAP1, PRKRIP1,
NPM1, FMNL2, TANC2, POLR2B, UBR4, JMJD1C, ACTR3, HNRNPR, GIGYF2, TTC28, ITGA2, ZBTB1, TTC3, SET, SUCO, PPP6R3, CKAP5, WRN, STAT1, MAP4, PSME4, PRKCE, EIF2AK3, AKAP13, RBM39,
STAT3, MBD5, KANSL3, ATP13A3, HELB, AVL9, PPP1R21, PITPNC1, KMT2C, RAD51B, PLCB4, TFCP2, WDPCP, TIPARP, RB1CC1, MKLN1, FNIP1, TOP2B, DCAF8, MDM2, UBE2H, NIPBL, ATXN1, ADAM9, PRKAA1

Decreased expression (100):
- GAPDH (glyceraldehyde-3-phosphate dehydrogenase)
- TMSB10 (thymosin beta 10)
- VIM (vimentin)
- EGR1 (early growth response 1)
- RPLP1 (ribosomal protein lateral stalk subunit P1)
- RPS8 (ribosomal protein S8)
- YBX1 (Y-box binding protein 1)
- RPL12 (ribosomal protein L12)
- RPL35A (ribosomal protein L35a)
- PTMA (prothymosin alpha)
- PABPC1 (poly(A) binding protein cytoplasmic 1)
- RPS19 (ribosomal protein S19)
- RPS27 (ribosomal protein S27)
- HSP90AA1 (heat shock protein 90 alpha family class A member 1)
- RPL37 (ribosomal protein L37)
- RPL34 (ribosomal protein L34)
- RPL37A (ribosomal protein L37a)
- RPL8 (ribosomal protein L8)
- ACTG1 (actin gamma 1)
- PFN1 (profilin 1)
- PPDPF (pancreatic progenitor cell differentiation and proliferation factor)
- RPL19 (ribosomal protein L19)
- TPT1 (tumor protein, translationally-controlled 1)
- HMGA1 (high mobility group AT-hook 1)
- LOC112694756 (uncharaterized LOC112694756)
- RPL9 (ribosomal protein L9)
- RACK1 (receptor for activated C kinase 1)
- EEF2 (eukaryotic translation elongation factor 2)
- RPS29 (ribosomal protein S29)
- RPS4X (ribosomal protein S4 X-linked)
- RPS21 (ribosomal protein S21)
- RPL23 (ribosomal protein L23)
- RPS6 (ribosomal protein S6)
- EIF5B (eukaryotic translation initiation factor 5B)
- RPL32 (ribosomal protein L32)
- RPS15 (ribosomal protein S15)
- LDHB (lactate dehydrogenase B)
- TPI1 (triosephosphate isomerase 1)
- HSPA5 (heat shock protein family A (Hsp70) member 5)
- RPL26 (ribosomal protein L26)
- GNB1 (G protein subunit beta 1)
- RPL11 (ribosomal protein L11)
- RPS12 (ribosomal protein S12)
- RPL5 (ribosomal protein L5)
- EEF1G (eukaryotic translation elongation factor 1 gamma)
- RPL17-C18orf32 (RPL17-C18orf32 readthrough)
- S100A10 (S100 calcium binding protein A10)
- GNAS (GNAS complex locus)
- SLC38A2 (solute carrier family 38 member 2)
- RPS20 (ribosomal protein S20)
- RPS27A (ribosomal protein S27a)
- RPL38 (ribosomal protein L38)
- RPLP0 (ribosomal protein lateral stalk subunit P0)
- RPLP2 (ribosomal protein lateral stalk subunit P2)
- CCT4 (chaperonin containing TCP1 subunit 4)
- ATP5F1E (ATP synthase F1 subunit epsilon)
- DNAH14 (dynein axonemal heavy chain 14)
- RPL36 (ribosomal protein L36)
- FTL (ferritin light chain)
- RPS14 (ribosomal protein S14)
- PHLDA1 (pleckstrin homology like domain family A member 1)
- NAP1L1 (nucleosome assembly protein 1 like 1)
- RPL28 (ribosomal protein L28)
- RPS24 (ribosomal protein S24)
- POTEF (POTE ankyrin domain family member F)
- RPS13 (ribosomal protein S13)
- ERO1A (endoplasmic reticulum oxidoreductase 1 alpha)
- RIMS2 (regulating synaptic membrane exocytosis 2)
- THSD4 (thrombospondin type 1 domain containing 4)
- DEK (DEK proto-oncogene)
- EXOC6B (exocyst complex component 6B)
- RPL31 (ribosomal protein L31)
- RPL27A (ribosomal protein L27a)
- THADA (THADA armadillo repeat containing)
- MYL12B (myosin light chain 12B)
- MT2A (metallothionein 2A)
- S100A11 (S100 calcium binding protein A11)
- WWOX (WW domain containing oxidoreductase)
- CBX3 (chromobox 3)
- ACTR2 (actin related protein 2)
- PKM (pyruvate kinase M1/2)
- NFKBIA (NFKB inhibitor alpha)
- SERBP1 (SERPINE1 mRNA binding protein 1)
- NUP155 (nucleoporin 155)
- ZFR (zinc finger RNA binding protein)
- CAMKMT (calmodulin-lysine N-methyltransferase)
- TPM2 (tropomyosin 2)
- LOC102724023 (glutamine amidotransferase class 1 domain containing 3B)
- RPS10 (ribosomal protein S10)
- ANKRD11 (ankyrin repeat domain 11)
- RPL27 (ribosomal protein L27)
- STC1 (stanniocalcin 1)
- GSTP1 (glutathione S-transferase pi 1)
- EXOC4 (exocyst complex component 4)
- TUBA1B (tubulin alpha 1b)
- CALM2 (calmodulin 2)
- P4HB (prolyl 4-hydroxylase subunit beta)
- ATRX (ATRX chromatin remodeler)
- ARIH1 (ariadne RBR E3 ubiquitin protein ligase 1)
- RPL35 (ribosomal protein L35)

Gene list: Acetazolamide_NCI-H23
Acetazolamide perturbation in NCI-H23 cell line (Tahoe Therapeutics)
